# PRKCH knockdown 96h PC3

Organism: Homo sapiens
Source: Enrichr library L1000 Kinase and GPCR Perturbations
Set type: genes differentially expressed after knockdown, knockout, mutation or overexpression of the named gene
Resource: https://clue.io/

Up-regulated or higher (300):
MC3R LOC100131825 SLC30A4 TIGD6 KRTAP1-3 EDN2 HHLA2 MYCNOS TMEM115 PDX1 RXFP3 WNT3 SH2D3A P2RY4 ZBTB7A VIPR1 GABRQ TCL6 WRNIP1 SLC6A20 BBS9 EXOC7 ZNF471 PURG MIP
LIM2 EPB41 KRT37 PLEKHH3 SPTBN5 BTF3P11 FLJ13224 ATOH1 MYO7B PKDREJ MROH9 ZNF287 SCN7A TUBAL3 AGRP IL12RB1 MEGF6 SSUH2 PYY SLC9A3 HTR1A OMP LINC00588 CYP19A1 CRYBB1
LIMD1 CHPF2 MEAK7 PDE6A COPE TRIM46 ZPR1P1 PPP4R2 NPAP1 PPARD OR10H2 MAPKAPK5-AS1 OPRD1 NEU2 PTGDR RGR PSG11 TBX1 GUCA2B DENND6B PAX3 TDRD1 TACR1 NRL PSG1
GDAP2 LILRP2 HHLA1 TBX21 ARCN1 TBC1D22B UBFD1 TEX28 CCAR2 CD160 MBL1P SLC67A1-AS LYZL6 PHF2 TTTY2 P2RX6 EFCC1 TEX11 FUT6 OR2J2 ATP1B4 RBMXL2 MTRF1 COLQ OBP2A
LINC01565 AQP8 CRISPLD2 HERC3 GPALPP1 MS4A12 PIP5K1B AMOT UBC KRTAP5-9 KIR2DS4 HPS1 GORASP1 GDF11 GNPTAB KRTAP4-7 ELK4 XCL1 GUCY2D ATP6V1D SPATA31C2 RPS28 SNTB2 EPN3 AAGAB
XPNPEP1 SLC49A3 LPAR4 MED4 RAB14 AANAT PSG3 H4C8 VWA7 PSORS1C1 ADRA1A PRPH2 CHRND SPAG11A P2RX2 CDK13 RAPSN TRPM6 IL3 ADAM7 KEAP1 IGHV5-78 CYSLTR1 MAGEB4 APOBR
MUSK LOC100130354 FAM186A SPMAP2 VPS11 SUGP1 GTPBP1 ATXN3L COL19A1 PRSS22 CTDSP1 CHRNB3 SCNN1D DGKQ GRIP1 OR10C1 RAD21L1 ZZEF1 FOXO4 INSL5 FUT3 SCN8A HCN4 USP2 KLF15
ZBP1 GCM2 MYBPH OR7A10 BLZF1 LIN37 PPIAL4A NEU3 MAX ST3GAL4 PTPRJ KCNV2 DNM2 RUNX2 GATA2 CRYGB VDAC1 LOC100131532 CRISP1 TBX10 EIF4E2 PDC ANKRD36BP2 WNT6 ATG16L1
LUZP4 GP2 SLC35C1 TTC9 EPB41L4A CACNA1G CLTB UCN TCF3 BEST2 KRT35 VIPR2 ETV2 SLC9A7 NR5A1 RARS2 CAPN5 LOC92249 ARHGEF38 SYNGR4 ATPAF2 SOX13 OTOF SLC35A2 H2AC18
MIER2 LINC01587 GPX5 GPR173 PRDM12 FAM110D ABCB9 PDE12 ZNF518A KIR2DL4 BMP1 BICRAL PTGIS PSG7 LAD1 LOC100131298 RABL3 KPTN NKIRAS2 KRT19 SMG7-AS1 TTC22 MCF2 RERE FUT2
ST14 FSCN2 CST8 WDTC1 TUBA1B MEGF9 NEUROG3 SLC66A3 DOT1L BRS3 TLL1 PRO2012 CDC14A OAZ3 TEP1 PBRM1 PCDH11X MIR622 H4C4 MGAT5 SEC14L4 DNPEP TRIM15 B3GALT5 SNTG2
KRTAP9-9 BTN1A1 NAAA LRFN3 RNF185 SEMA3D SPICE1 JAK3 PCSK7 ATF5 TRGV5 ZNF780B SPINT3 LRIT1 RFPL1 KIR2DS3 EPHB4 GNAT1 PTPN21 SNIP1 ANKRD40CL ANKRD34C FOXD2 KNL1 FLJ20712

Down-regulated or lower (300):
EEF1B2, ZNF221, RPL3, FAM224A, ILF3, CEP85, NYX, ONECUT1, PCSK2, DDX11, PCYT1B, RFC5, CHRNE, RPL7, RBP3, SCGN, COMMD4, KCNH6, ATP8B3, ZNF235, RRP1B, IFNA16, RPL17, LRRC41, H2AC16,
SCG3, RGS12, MTSS2, CCDC30, ZSWIM1, MTFR1, ZBTB33, BARX2, TEX13A, USP49, ASXL1, RND2, HROB, DUS4L, SLC8A2, FEM1B, CASS4, CYP7B1, SYT13, PTPRN, RPL18, MYL10, LAMB4, FAM182B, NKRF,
PREX2, GP6, RPS7, TRPV6, HAVCR1, BTBD7, TCF20, MRM1, IFNA14, FCGR2C, FAM13C, LAP3, ZNF132, MBTD1, RAB8A, VCPIP1, FLT1, ZSCAN12, ZNF613, ELAC1, LMAN1L, OR52A1, PKLR, MBTPS2, RGS6,
TUBGCP2, ZIC4, ADAM5, ZFP64, CDK5RAP2, ICAM5, MGC13053, RAX, NT5C, MTOR, CCL25, UNC13A, GGTLC2, TIMELESS, SYP, KIF20B, STAMBPL1, CYP2D6, TRHR, IL23A, CACNG5, KCNC4, HPCA, HTR6, PNMA3,
HNRNPA3P1, PTAFR, BCORL1, SYN3, KCNH1, LOC157562, RPL24, DGCR5, SPATA6L, TSPY1, TONSL, NTF3, LOC100287483, ADAM20, TCP10L, SIRT5, DRD2, PAIP2B, TMEM209, BMP15, KALRN, STRN, ARL6IP4, MAPK11, KRT33A,
TRPC3, R3HDM1, CDK5R2, POU6F1, CDH9, POT1, FLJ11292, CNKSR2, EPHX3, GRM3, TTC12, AP3B2, RHEB, CORT, IL21, LOC100294145, FETUB, PCDHB1, ARHGEF12, MEPE, SOX14, UCP3, ADAM18, JPT2, PCDHA9,
PRKN, GUCA1A, TRIM17, RRP1, CDH8, PDZD7, EPB41L5, FGF5, GAPDH, NRG2, CDK5R1, PARL, DNAJC28, GPR4, HAAO, PPP2R2B, SYCP1, DZIP3, MS4A5, OGDHL, E2F1, UNC45A, PRKG2, RACGAP1, FAM86C1P,
RPL4, LOC51145, MORC1, GSN-AS1, SLCO1A2, MGAT3, TNPO2, MTNR1A, SNX29, NOS1, RPS6, ADCY10, NAG18, NPY2R, ABCC8, SRCAP, ZNF440, RPS2P45, PCDHGB6, ASCL2, HNF1B, TAS2R16, GRM8, TEX15, UNC93A,
MAGEC3, PSME3IP1, TMEM51, MCM3, NPHP1, HNF1A, NOL10, IQSEC3, TNPO3, EFR3B, DLGAP1, DLX2, RTEL1, WDR4, RUNDC3A, AKAP6, CATSPERZ, FSHR, NGB, NMBR, RPL11, ATXN2L, PSPN, CAPN11, ENOPH1,
TCP10L3, PLK4, LOC100127886, CCT8L2, ESPL1, PCDHGA11, GABRG3, HLA-DOA, MLLT10, GPR21, DMC1, PIK3R4, VEZT, IRF4, AKAP7, NOVA2, MTNAP1, AP4E1, DDX28, TAFAZZIN, FBXO22, CCHCR1, RPL35A, OR1A1, PIGO,
MINDY2, ATP6V0A2, METTL2B, NFATC3, AGK, ADCYAP1, TMLHE, FOXJ1, L2HGDH, PTGIR, FAN1, CSNK1G1, ACSBG2, SMAD4, RGN, ANKRD7, VN1R1, BRCA2, PTGES2, MSH3, SLC5A7, FN3K, CHRNB4, CENPO, IQSEC2,
RPS16, ZC3H7B, FURIN, CACNG3, DDR1-DT, MAP3K10, MPPED1, NUDT7, DCLK2, ADRB3, H4C6, LRRC75B, USH2A, IRS4, TULP2, AIFM1, NRF1, DMWD, SCAI, NOX3, CCDC9, KIAA0509, PAXBP1, GDAP1, GRIN2C
